CPC006 A549 24H-BRD-K08316444-0.63
Homo sapiens, Enrichr library LINCS L1000 Chem Pert

Set type: genes differentially expressed after treatment with a drug or compound
Resource: https://clue.io/

Up-regulated or higher (50):
ABCB6 ADD3 ALMS1 ARHGAP26 ARHGEF3 ARID4B ARSD ATP1B1 AVEN CCND2 CD52 CRTAP DTNA FGA HSPA13 ID4 IFT74 INE1 ITGA8 ITGBL1 KCND3 KCNK7 KDM4C LGALS8 LMO4
LST1 MAP2K3 MPP3 NHLRC2 NRXN2 OGFRL1 ORC1 PPP1CC PPP1R14B PRPF18 PTGES RBFOX1 RNF34 SLC5A6 SMYD3 SOX11 TERF2IP TPI1 URI1 ZNF783 ZNF787 ZNF79 ZNHIT2 ZNHIT3 ZNHIT6

Down-regulated or lower (56):
MYL9, IL17RC, AMPD2, ADGRE3, LSR, GPLD1, FST, B3GALT1, CLN3, ASCL1, PPIE, TOR1A, ANK2, CHCHD7, EML3, TEDC2, AMPD1, TMEM109, CBLB, CRCT1, ABCG1, FAM184A, ATP2A3, GFAP, ACO2,
CDK16, ANKRD36BP2, ANKRD12, CNOT4, IGFBP1, ATG3, ADAR, ZMIZ1, ADGRB3, DUSP2, ADGRG1, ZNF821, VPS26C, ARHGEF7, EP300, NENF, DAXX, CD81, SATB1, ASPH, DECR1, WASF3, CA12, SCP2, GUCY1A2,
CALM1, EHD1, GPRASP3, CACNB1, CASKIN2, TTC23
